Organism: Homo sapiens
Source: Harmonizome dataset Tahoe Therapeutics Tahoe 100M Perturbation Atlas
Set type: drug perturbation
Association: gene-drug perturbation associations by differential expression of gene following drug perturbation
Measurement: gene expression by RNA-seq

Increased expression (100):
ITGA6, P4HA1, PDE10A, TXNRD1, HSP90AB1, NALF1, RERE, ENO1, GNAS, GBE1, TOP1, MMAB, HSP90AA1, RPL12, HSPA5, GARS1, RBM33, BHLHE40, SMC4, PKN2, PKM, FNDC3A, PTK2, EXT1, CDC42BPA,
COL5A2, NPM1, ETNK1, ZNF638, RABGAP1L, TENM3, PLCB1, ARHGEF12, CADPS2, TRA2A, YAP1, ZNF292, SYT1, PSD3, TTC3, SPTBN1, SMCHD1, MRTFA, FNIP1, FTL, RNF145, P4HB, SNX13, MKLN1, FAF1,
RNF213, DYRK1A, CLTC, PRRC2C, KDM2A, EPS8, ELL2, ZBTB20, USP34, INHBA, CMIP, DLG1, NCOA2, MYCBP2, RPS3, PGK1, PPFIA1, ANKRD11, CCNI, MMP1, PIK3C2A, ERC2, KMT2E, ZFAND3, RPL11,
MIER1, H3-3B, TM9SF3, SLTM, TAX1BP1, BIRC6, SERPINE1, MACF1, POTEF, IGF2, NCOA3, CARD16, SQSTM1, LRRFIP1, ERRFI1, TBC1D22A, HMGA2, RPL26, TPT1, RTN3, ARB2A, CD44, UBE2D3, ARID4B, CENPF

Decreased expression (100):
GAPDH, VIM, ERO1A, NAV2, GPC6, PDE4D, PTMA, MT2A, NAP1L1, EIF1, CD55, EFNA5, MCL1, TRIO, MAML2, IGFBP3, RBPJ, NKD1, AKAP12, DST, NF1, RPS12, MAGI2, SETD5, RLF,
SEMA3A, TANC2, TMSB10, JMJD1C, RUNX1, MYOF, RPL35A, RPL19, HELZ, HNRNPA2B1, ARIH1, RPS21, SLC38A2, RPS6, RPL23, PTPN12, EGR1, MDGA2, SPAG9, AKAP9, FN1, CDH13, DCBLD2, PITPNC1, INTS6,
RAD51B, UBA6, NAMPT, PDLIM5, PTPRM, SND1, FMNL2, IGF2BP2, ANKRD12, HSP90B1, SEC31A, HDLBP, RBM39, LPP, FAM13A, GMDS, NDRG1, RPL37A, AGAP1, COPB1, COG5, RPS8, ATP2B1, BPTF, RPS19,
LRBA, KMT2C, FTH1, FNDC3B, GLS2, PARD3, VCL, LAMB3, PABPC1, ROBO2, MYO1E, PDPK1, EEF2, SLC38A1, ATXN1, TSC22D2, SBF2, RNF216, ACTG1, LDHA, MBD5, IMMP2L, OLA1, NFAT5, DSCAM

Gene set: Erlotinib_NCI-H596
Erlotinib perturbation in NCI-H596 cell line (Tahoe Therapeutics)
